# EPHA3 knockdown 96h HA1E

Organism: Homo sapiens
Source: Enrichr library L1000 Kinase and GPCR Perturbations
Set type: genes differentially expressed after knockdown, knockout, mutation or overexpression of the named gene
Resource: https://clue.io/

Up-regulated or higher (300):
A4GNT, ABCB8, ABHD8, ACAD10, ADAM10, ADAMTS7, ADGRE1, ADTRP, AGGF1, AGPAT2, AMZ2, ANPEP, AP4M1, APEX2, APOC3, ASIC4, ATAT1, AVL9, AXIN1, B2M, BACE1, BAIAP2, BCL2, BDKRB1, BHLHE40,
BICRA, BRCA1, BRS3, BTAF1, BTN2A3P, BZW1, CA5BP1, CADPS, CALY, CARTPT, CAV3, CBX3, CCDC181, CCDC51, CD5, CDC14B, CEACAM3, CEBPA, CEND1, CENPC, CEP152, CEP55, CETN3, CGGBP1, CHAD,
CHGA, CHRNA10, CHRNE, CIC, CLCN2, CLCN4, CNOT4, CNTRL, COL4A3, COQ8A, CPT2, CST2, CUL4B, CYP2B6, CYP2C9, DAG1, DENND2D, DHX32, DHX34, DHX9, DLG4, DLGAP2, DLGAP4, DLST, DRICH1,
DSTNP2, DTNB, DUX4L8, EDA2R, EDIL3, EFNA4, ELAC1, ELF2, EMP2, ENDOG, ENPP1, ENTREP2, EPB41L5, EPCIP, EPN1, ERLIN2, ERN2, ETFA, EXT1, F10, FAM120C, FAM131A, FAM215A, FANCL, FBLN2,
FETUB, FGF20, FGF22, FGF6, FKBP6, FLT4, FUZ, GAD2, GAMT, GARRE1, GAS7, GATB, GCM1, GHR, GIPR, GIT1, GNL3LP1, GOLGA5, GOLGB1, GPATCH4, GPT, GSTCD, GTPBP3, H2AC4, H2AP,
H2BC3, HADHB, HBEGF, HCFC1, HCG4B, HGC6.3, HIP1, HLA-DRB4, HMGB1, HPSE2, HRH2, HSPB1, HTR2B, IFNA1, IFNA14, IFNA21, IL1RN, ING4, INPP5F, IPO7, IPO8, IQCB1, KANK2, KCNB2, KCNIP2,
KCNK5, KHDRBS2, KIAA1654, KLHL18, KLHL24, KLHL35, KRTAP1-1, LCAT, LCOR, LIFR, LILRA2, LOC390940, LOC440792, LPL, LRIF1, LRP1, MAPK8, MATR3, MC5R, MCL1, MED7, MEX3D, MGAM, MGC2889, MPP1,
MPP2, MS4A4A, MUC1, MXD4, MYBPC3, MYCT1, MYO1B, MYOF, NAT8B, NCOA4, NCOR2, NDUFAF7, NEUROD4, NFIC, NFKBIB, NIPBL, NOL10, NPR3, NPTX2, NR4A1, NUP43, NUP88, OAS1, ODAD2, OLIG2,
OR12D3, OR1G1, OSBPL2, OXT, PCDHA3, PCDHGA9, PDE1C, PEF1, PEG3, PEX12, PHACTR4, PHF21A, PHLDB1, PKN2, PLCB2, PRKCE, PRKD2, PRPF31, PSG9, PSMB2, PSMB8, PSME3IP1, PVT1, QSOX1, QTGAL,
QTMAN, RAB2A, RAC2, RALBP1, RASAL2, RBM42, RBP4, REPS1, REX1BD, RIMS2, RNASEL, RNF103, RNF17, RNF24, RPL38, RPS2P45, RSL24D1, RUNX1, SCARA3, SECISBP2, SERPINB8, SESN1, SHH, SIRT3, SLC12A3,
SLC16A5, SLC22A17, SLC39A9, SMOX, SMR3A, SPAG11A, SPINT1, SPINT3, STAT5A, STK11, SYNJ2, SYT13, TBCCD1, TK2, TMEM165, TOMM20, TPMT, TPX2, TRAK1, TRIM10, TRIM24, TSPY1, TTC12, TTC33, UBE2D3,
ULBP1, UNC5B, UNC93B1, USP36, VRK3, VWA7, YBX1, ZBTB14, ZBTB20, ZC4H2, ZCCHC14, ZCCHC4, ZFAND3, ZMIZ2, ZNF14, ZNF219, ZNF274, ZNF287, ZNF492, ZNF518A, ZNF529, ZNF606, ZNF816, ZNF835, ZXDB

Down-regulated or lower (300):
PYGM TTLL5 IL36RN PODXL2 BCL7A PMS2P4 SPATA2 FBXL8 CAMK4 PNPLA2 KRTAP9-9 TNP1 SOX14 TRBV10-2 OR2J2 HGD C10orf88 TSBP1 PAFAH1B2 NPAS1 TIMELESS ZBP1 SENP5 PDC MAPKAPK5-AS1
PRDM13 GNG12 SLC25A42 SBF1 TAGLN3 LOC1720 GRIN2D C13ORF41 LGI2 TES RPS3A IFNA8 WDR59 TAF2 CAV1 QPCTL EGLN2 KLHL4 IGHV5-78 CCDC40 LOC100131298 LYN AOC2 RHEB AKAP5
PPIB ZNF609 JCHAIN SNF8 BAIAP2L2 HR44 CACNG2 LIM2 MT1X PCDH11Y KRT19P2 SMIM2 SMARCD1 JPH2 MRPL28 AVP TNIP3 KRT32 DOK2 LHX5 PFN1 RAB1B APOBEC3C MNX1 GRK1
RNF2 TEX41 DOCK2 CMA1 ATXN7L1 H2AC13 LOC100128640 LOC100130331 HOXC13 LOC284244 MED21 CNGB3 HIF1AN MBP STAB2 COQ7 INVS ZNF343 EFCAB6 BRD2 H1-1 WNT1 KRT37 H3C7 HMG20A
SIRT4 DELEC1 EDA NRF1 DDR1-DT PARD6B RPL36A NOX5 ZNF41 FOXE3 POLR3F ZNHIT1 REPS2 HIF3A NHEJ1 TAOK2 KCNH1 PACC1 SLC66A1 PCBP2 CD96 GSC2 SLC5A4 FNDC8 TUBBP5
POU4F3 CACNG1 OR12D2 KRT76 LTN1 ANAPC5 TPI1 EXOSC10 PRPS1L1 CLDN14 CPNE6 DLEU2 PIN1P1 DARS2 KCNC2 SMAD9 FAM66D CERS2 PRKN TYW2 CHRNB3 ADGRV1 MCM10 KAT8 GJA9
ASMT HMGXB3 SCNN1D CRTAM MTMR8 ADRB1 BTN2A2 CNKSR1 TAS2R10 CENPO HYAL4 TEKT2 GADD45A SAGE1 OR2B6 DRD3 WSCD2 MCAM CFAP68 ELOVL1 NPAS3 PIK3C2G BTC GABRA6 EIF4A2
POLR1G GPR32 STUB1 TIGD6 BAP1 EIF5A2 ELOVL2 POU6F1 IRF4 ARL15 LEMD3 TSR3 RFPL1 IGF1R FCGR1A PTPN1 MYO5A EXTL1 DPF2 PRPF40A TUBA1A MFAP5 ZBTB6 MKS1 LOC729799
BPESC1 GOLGA1 PAPOLB ATXN3L ADRA1D PLXNB3 ABITRAM MTMR7 PRDM16 IQSEC1 TCF3 NPHP1 TSR1 KCNJ4 FGF3 BRF1 SPEN SURF2 RFPL2 HTR1D PDE4C EEF1E1 ADGB LPCAT4 THTPA
MKRN1 SRP14 TRAV8-3 THRA TYMS ST8SIA5 KRTAP1-3 JAK3 H2AC6 GNGT1 GTF2A2 OR2F1 PPY2P ASPA C5AR2 CHUK PPARD PYGO1 ZIC4 MKRN7P FKBP15 FBXO42 MCRS1 PBOV1 NUDT3
NPY2R CYP51A1 RRS1 ZNF471 MSH4 QSER1 GDNF CD8B CRYBA1 RNF123 PLAC4 DLL3 EYA3 CACNA2D1 TANC2 FDPS YARS2 DSCR4 AKIRIN2-AS1 RNPEPL1 KRT23 GPATCH1 HCRTR1 SLC13A4 VPS26C
AMBN RUNX2 ABCF2 PHF20L1 B9D1 MUSK ADAM18 IL3 KRT35 ZNF23 VWA8 GP5 R3HDM1 VENTXP1 CNGB1 FAIM2 IFNA6 CHCHD3 CEMIP2 SUZ12 DRG2 COQ8B MEG3 SLC26A1 ELOA2
